Organism: Homo sapiens
Source: Enrichr library LINCS L1000 Chem Pert
Set type: genes differentially expressed after treatment with a drug or compound
Resource: https://clue.io/

Up-regulated or higher (57):
ANPEP, APOM, BEX3, BPHL, CA2, CAST, CD9, CHI3L1, CHN1, CHST1, CLGN, CXADR, CXCL10, CXCL14, CXCL9, CYP4B1, ECI2, ELK3, EMP1, ENDOD1, FABP5, FAH, FGF9, FOLR1, FPGS,
FZD10, GLRX, GPC4, HPGD, IVNS1ABP, KRT5, LEF1, LYPD1, MAP4K4, MEIS1, MYCBP, NEO1, NKX3-1, OAT, PAN2, PPID, PRG2, PRKAR2B, PRPF4, QDPR, REEP1, RGCC, RGS1, SCML1, SELENOP,
SEMA3C, SPRED2, TM9SF3, TNC, TUBB2A, UBR7, XIST

Down-regulated or lower (76):
CITED2, SLC24A3, TENT5A, CXCL12, JPT1, CILP, IGFBP3, ITFG1, QKI, IGFBP4, TACSTD2, S100P, MRPS2, TFPI, TFF1, CALB1, HGF, PDGFRA, EIF5A, DCN, CFH, TPD52L1, NHERF1, TCEAL2, TFF3,
INSIG1, TF, MX1, MRPS7, TLE4, LIPG, KRT8, PLOD2, PLAGL1, CEBPB, MAN1A1, HMGCS1, CDC25B, VDAC1, DLK1, GPRC5A, MGP, ASS1, MFAP4, MRPL58, C1R, KRT19, SERPINA3, GATM, ASCL1,
CFLAR, ATP5PD, HSPB8, CELF2, CLIC3, FABP7, STAR, CYP1B1, MYH11, CCND2, GPX3, PTGIS, FASN, ABCA8, C7, IGFBP5, DMD, ADH1B, COMP, ACKR3, ID4, UGDH, THBS2, NUP85, RAB25,
ISG15

Gene list: LJP009 HA1E 24H-ALW-II-38-3-1.11
